# KLF5 KO CFPAC1 HUMAN GSE64558 RNASEQ UP

Organism: Homo sapiens
Source: ChEA3 benchmark signatures
Content: genes that go up after a single transcription factor is knocked out, knocked down or overexpressed (GEO study)

Genes (320):
TNFRSF10B, STT3A, PRKAR1A, HMGCS1, MLPH, HSPA5, NFE2L1, MGAT4B, COL6A1, ACSL3, ERGIC1, ITGAV, SREBF2, SYNE2, SRPRA, GOLM2, RPL9P8, SDC4, CYP24A1, SEC31A, SF3B1, NFKBIZ, CD46, AFAP1, IFITM1,
SMAD3, ARCN1, LTBP3, XBP1P1, SLC7A11, IRS1, EIF2S3, HOMER2, PTP4A1, TMC5, FSTL1, MGAT5, GFPT1, SYNRG, HLA-E, AHNAK, TSC22D3, NOTCH2, FAT1, ABHD2, ITGA1, LIPH, TSPAN14, TCN1, MT2A,
GOLGB1, TGFB1, SRRM2, ICAM1, MT-ATP6, CHD2, OPTN, SQSTM1, CCPG1, NRP1, LMAN1, COPA, AMIGO2, GOLGA3, LAMB1, CTSB, TMED2, CLMN, LCN2, ARHGEF12, TFPI, DSTN, MRC2, F2RL1, ITGB1,
CDH6, ARHGEF28, MET, CCN2, MCFD2, TNC, CTNNA1, MBOAT7, ITGA3, MTUS1, SLC6A6, EEF1A2, CLTC, WSB1, PDLIM5, SEC61A1, CDCP1, MTRNR2L6, HLA-DRB1, TXNRD1, TM9SF3, TMED10, BAZ2A, CD74, FGB,
MT-CO2, TMBIM1, CDC50A, ATP1A1, TMSB4X, FTL, TTC3, F2R, TPM1, MTRNR2L1, CD63, OSMR, MT-CO3, SERPINA1, EEF1A1, SCARB2, CD55, KRT23, ANTXR2, PLAU, VIM, PFKFB3, RNF19A, TMEM123, CLSTN1,
UBR4, TUBA1A, ATP2A2, PTPRF, DST, STK17A, MTRNR2L12, UBE2H, TSPAN3, MARCHF6, FHL2, AKR1B10, HSP90AB1, MT-ND4, NPC1, EDEM1, NABP1, CCNI, IGFBP4, FGFR1, EPAS1, APOL1, FN1, SLC34A2, LAMB3,
TNS3, DDX17, MSMO1, C3, PTGS2, HLA-DRA, HYOU1, KDELR2, EEF2, CFB, HLA-DPA1, SHC1, COL18A1, SLC39A7, LPP, ALCAM, TRAM1, PJA2, SLC12A2, PGD, SLC1A1, HIPK2, LRP10, CMPK1, IL6ST,
TAGLN2, EIF4B, HSPA1B, MAGED1, HABP2, ACTN1, SND1, AKR1C1, FTH1, CAMK1D, CD24, PICALM, DDR1, RAI14, RERE, HDLBP, LIMCH1, ACSL4, SOD2, LAMC1, IL1R1, CHPF, ECE1, MLLT6, SERINC3,
CP, COL6A2, TANC2, ADAM8, ITGB3, ITPRID2, GABRE, MUC16, PLXNB2, COPB2, MT-ND4L, PPP1CB, WDR26, TMBIM6, PROM1, CD44, SLC5A3, VCAN, EFNA5, GOLM1, SEC23A, PTP4A2, HSPA1A, EIF6, BCL6,
CANX, SEL1L, MT-CO1, CLDN10, CRIM1, TOMM20, IGF2R, ABCC3, TGFBR2, TRIB3, MLEC, SPAG9, RBCK1, IGFBP7, MYH9, ENDOD1, IQGAP1, APLP2, RTN4, RDH10, COPG1, TM9SF4, ELOVL5, PACSIN2, TAPBP,
TGFBI, SEC14L1, AHCYL1, TPT1, APP, ERRFI1, TGOLN2, SLC16A6, UGDH, SLC14A1, TFRC, MAGED2, HIF1A, TNFRSF21, COL1A1, CAPN2, TGFB2, EIF3L, TIMP2, GOLPH3, GPR107, ST13, GDF15, BICC1, CTDSP2,
MACF1, FNDC3B, ATP9A, VEGFA, GBP2, OSGIN2, LIFR, HERPUD1, ARF4, HSPA8, SPINT1, B4GALT5, NBR1, FKBP10, P4HB, ANXA4, SLC4A4, GNS, EIF1, NAMPT, SERINC1, SEL1L3, KLF6, SESTD1, AGRN,
EEF1G, MTRNR2L8, MCAM, ELL2, DYNC1H1, SLC22A5, LEPROT, EIF4A2, DEFB1, PLEKHB2, CALU, TACC1, EPHB2, SEMA4B, SLC25A37, ASPH, RAP1GAP, HSPG2, CSF1, ADAM9
